# CPC014 SKB 24H-BRD-U64289953-10.0

Organism: Homo sapiens
Source: Enrichr library LINCS L1000 Chem Pert
Set type: genes differentially expressed after treatment with a drug or compound
Resource: https://clue.io/

Up-regulated or higher (20):
- AHCYL2 (adenosylhomocysteinase like 2)
- ALDH3A2 (aldehyde dehydrogenase 3 family member A2)
- APOE (apolipoprotein E)
- ARL6IP4 (ARF like GTPase 6 interacting protein 4)
- BRAP (BRCA1 associated protein)
- CEP104 (centrosomal protein 104)
- CTRB2 (chymotrypsinogen B2)
- DNAJC9 (DnaJ heat shock protein family (Hsp40) member C9)
- DPT (dermatopontin)
- DSG2 (desmoglein 2)
- GAR1 (GAR1 ribonucleoprotein)
- GNB1L (G protein subunit beta 1 like)
- NAXD (NAD(P)HX dehydratase)
- NOTCH1 (notch receptor 1)
- NUBP2 (NUBP iron-sulfur cluster assembly factor 2, cytosolic)
- PMPCA (peptidase, mitochondrial processing subunit alpha)
- PNP (purine nucleoside phosphorylase)
- PSMG1 (proteasome assembly chaperone 1)
- PTK2B (protein tyrosine kinase 2 beta)
- TAF1A (TATA-box binding protein associated factor, RNA polymerase I subunit A)

Down-regulated or lower (22):
- ATP2B2 (ATPase plasma membrane Ca2+ transporting 2)
- NALF2 (NALCN channel auxiliary factor 2)
- CDKN2D (cyclin dependent kinase inhibitor 2D)
- AP1M2 (adaptor related protein complex 1 subunit mu 2)
- POP4 (POP4 ribonuclease P/MRP subunit)
- CCHCR1 (coiled-coil alpha-helical rod protein 1)
- NPHS1 (NPHS1 adhesion molecule, nephrin)
- IPO9 (importin 9)
- GABRR2 (gamma-aminobutyric acid type A receptor subunit rho2)
- PLEKHH3 (pleckstrin homology, MyTH4 and FERM domain containing H3)
- STUB1 (STIP1 homology and U-box containing protein 1)
- AKT1 (AKT serine/threonine kinase 1)
- CEP164 (centrosomal protein 164)
- CDH6 (cadherin 6)
- RAB11B (RAB11B, member RAS oncogene family)
- NR3C1 (nuclear receptor subfamily 3 group C member 1)
- NPHS2 (NPHS2 stomatin family member, podocin)
- PDE4DIP (phosphodiesterase 4D interacting protein)
- TESK1 (testis associated actin remodelling kinase 1)
- CALM1 (calmodulin 1)
- CCDC25 (coiled-coil domain containing 25)
- CD4 (CD4 molecule)
